Organism: Homo sapiens
Source: Harmonizome dataset CM4AI KOLF21J CRISPRi Gene Perturbation Atlas
Set type: gene perturbation
Association: gene-gene perturbation associations by differential expression of gene A following perturbation of gene B
Measurement: gene expression by RNA-seq

Increased expression (201):
RTP3, DPEP2, UNC13C, GRXCR2, PERM1, ELSPBP1, GJB1, MUC5B, SSTR5, TMEM176A, NANOS2, ARID3C, SLC6A2, NPAP1, RXFP2, LIPN, SDR9C7, SERPINA11, PLIN1, PLXNB3, ARSA, CRYGA, B3GNT8, BMP5, PTGS1,
JCHAIN, LGALS4, CHRNB3, PRR29, NAA11, GPR101, SFTPB, GMFG, MS4A18, RGPD4, SLC28A3, KCNE4, LRTM3, ANKK1, SELPLG, INHBC, CD5, TAF13, ABCA8, CNTN6, ACE2, MOV10L1, ASIC4, SAMD11, IL1R1,
BDKRB1, IFIT1B, LRRC8C-DT, ANKRD42-DT, SMIM30, FAM237B, MISP3, MGAT4D, FMO2, APOBEC3G, BLNK, PGA5, NXPE1, IRF8, CAPN14, SLC22A10, PIGZ, CCDC116, UPK3A, CD6, CHRD, MAL, CNTFR, EXOC3L1, GJD2,
SLAMF1, MIP, GDF10, C3orf80, AXDND1, CIMIP4, TDO2, MAPK11, CRYBB2, CTAGE9, ANKRD60, HPX, CD53, ENTPD8, MCCD1, LMOD2, AQP3, KLHL5, GPR12, COX6A2, CALML6, TP53AIP1, LRCOL1, KCNK9, HAMP,
KCNA6, EBLN1, CCL15, IL19, RBBP8NL, GPR149, SERPINB5, REG1A, PLA2G2C, GAS2L2, FOXN1, GOLGA8Q, NYX, ALDH3A1, CD27, SEC14L3, GRIN3A, KLK3, CTXN2, GSTA1, B4GALNT2, SYNGR4, IGLL1, GOLGA8T, NUTM2B,
NAT16, ASAH2, CD22, CETP, DBH, GRAP2, NLRP9, LPO, CLCNKA, AMDHD1, NOS2, CCDC166, SPAG8, SLC10A4, SLC10A2, ARSH, TLDC2, CSF3R, FGF9, CD180, POU3F3, TTC1, LTB, PMVK, ANXA9,
TMPRSS11E, RTKN2, KMT2A, OSTM1, NCBP2AS2, MARF1, PLCG1, PSMD12, ARHGAP31, FHIP2A, EEF1E1, ANXA6, KCTD18, PACC1, AKR1D1, NDC1, ZNF738, SLC7A11, COL7A1, DPYSL4, KIF18B, CYP2E1, MS4A12, MAOB, CCN3,
EEF2KMT, ANGPT4, PRORP, SSR2, PLCD4, RRP36, CHD1, POPDC1, VENTX, MTBP, FBXO28, ADAMTS7, KCNK17, ELOA, CD164, ZBTB24, ACADVL, UQCC4, TTC39C, STX17, ABHD8, ROMO1, NME1, FJX1, GORASP2,
FBLN1

Decreased expression (108):
- FLACC1 (flagellum associated containing coiled-coil domains 1)
- KCNB1 (potassium voltage-gated channel subfamily B member 1)
- AHSP (alpha hemoglobin stabilizing protein)
- C2 (complement C2)
- CYB5R2 (cytochrome b5 reductase 2)
- VAT1 (vesicle amine transport 1)
- WSCD2 (WSC domain sialate O sulfotransferase 2)
- SMYD3 (SET and MYND domain containing 3)
- RAP1GAP2 (RAP1 GTPase activating protein 2)
- DCUN1D4 (defective in cullin neddylation 1 domain containing 4)
- OR6A2 (olfactory receptor family 6 subfamily A member 2)
- ZNF837 (zinc finger protein 837)
- H2BC17 (H2B clustered histone 17)
- ANKZF1 (ankyrin repeat and zinc finger peptidyl tRNA hydrolase 1)
- ACADL (acyl-CoA dehydrogenase long chain)
- SIX3 (SIX homeobox 3)
- POTEJ (POTE ankyrin domain family member J)
- PTK6 (protein tyrosine kinase 6)
- C3orf22 (chromosome 3 open reading frame 22)
- PLB1 (phospholipase B1)
- ZNF492 (zinc finger protein 492)
- ZFP57 (ZFP57 zinc finger protein)
- PCDHB6 (protocadherin beta 6)
- CXCL2 (C-X-C motif chemokine ligand 2)
- SLC39A4 (solute carrier family 39 member 4)
- PSTPIP1 (proline-serine-threonine phosphatase interacting protein 1)
- KCNRG (potassium channel regulator)
- MNX1 (motor neuron and pancreas homeobox 1)
- KLHL34 (kelch like family member 34)
- BOLL (boule RNA binding protein)
- ACSBG2 (acyl-CoA synthetase bubblegum family member 2)
- NHLH2 (nescient helix-loop-helix 2)
- DAW1 (dynein assembly factor with WD repeats 1)
- LHX2 (LIM homeobox 2)
- TMPPE (transmembrane protein with metallophosphoesterase domain)
- EFCAB12 (EF-hand calcium binding domain 12)
- MESP1 (mesoderm posterior bHLH transcription factor 1)
- DUSP29 (dual specificity phosphatase 29)
- HLA-DMB (major histocompatibility complex, class II, DM beta)
- GJC2 (gap junction protein gamma 2)
- TTLL9 (tubulin tyrosine ligase like 9)
- FRG2C (FSHD region gene 2 family member C)
- ISM2 (isthmin 2)
- DDX43 (DEAD-box helicase 43)
- PHOSPHO1 (phosphoethanolamine/phosphocholine phosphatase 1)
- CSAG3 (CSAG family member 3)
- HSPA1L (heat shock protein family A (Hsp70) member 1 like)
- MAGIX (MAGI family member, X-linked)
- PLET1 (placenta expressed transcript 1)
- MYZAP (myocardial zonula adherens protein)
- TFDP1 (transcription factor Dp-1)
- PARP4 (poly(ADP-ribose) polymerase family member 4)
- HEXA (hexosaminidase subunit alpha)
- LRRC20 (leucine rich repeat containing 20)
- CHD5 (chromodomain helicase DNA binding protein 5)
- DST (dystonin)
- COL16A1 (collagen type XVI alpha 1 chain)
- NAV1 (neuron navigator 1)
- CDC14B (cell division cycle 14B)
- PRPF3 (pre-mRNA processing factor 3)
- LONP1 (lon peptidase 1, mitochondrial)
- SURF6 (surfeit 6)
- MINDY4B (MINDY family member 4B)
- CITED1 (Cbp/p300 interacting transactivator with ED-rich tail 1)
- SPACA9 (sperm acrosome associated 9)
- ALG8 (ALG8 alpha-1,3-glucosyltransferase)
- AVL9 (AVL9 cell migration associated)
- TMEM170A (transmembrane protein 170A)
- ASRGL1 (asparaginase and isoaspartyl peptidase 1)
- BTN3A1 (butyrophilin subfamily 3 member A1)
- LCK (LCK proto-oncogene, Src family tyrosine kinase)
- HAUS3 (HAUS augmin like complex subunit 3)
- TM4SF18 (transmembrane 4 L six family member 18)
- METTL9 (methyltransferase 9, His-X-His N1(pi)-histidine)
- TFDP2 (transcription factor Dp-2)
- GPR160 (G protein-coupled receptor 160)
- XPOT (exportin for tRNA)
- FCRLB (Fc receptor like B)
- CALHM2 (calcium homeostasis modulator family member 2)
- FASTKD5 (FASTK mitochondrial RNA regulator 5)
- TANC2 (tetratricopeptide repeat, ankyrin repeat and coiled-coil containing 2)
- NPIPA1 (nuclear pore complex interacting protein family member A1)
- TTYH2 (tweety family member 2)
- CYP2R1 (cytochrome P450 family 2 subfamily R member 1)
- LIMK2 (LIM domain kinase 2)
- PLPP2 (phospholipid phosphatase 2)
- RAC2 (Rac family small GTPase 2)
- CBY3 (chibby family member 3)
- PCDH17 (protocadherin 17)
- DELE1 (DAP3 binding cell death enhancer 1)
- RNF20 (ring finger protein 20)
- VWA5B1 (von Willebrand factor A domain containing 5B1)
- SEMA5A (semaphorin 5A)
- MNMIP1 (manchette microtubule inner protein 1)
- JUP (junction plakoglobin)
- MTOR (mechanistic target of rapamycin kinase)
- SDCBP (syndecan binding protein)
- RGL4 (ral guanine nucleotide dissociation stimulator like 4)
- FAM110D (family with sequence similarity 110 member D)
- LYG2 (lysozyme g2)
- TEKTIP1 (tektin bundle interacting protein 1)
- MECR (mitochondrial trans-2-enoyl-CoA reductase)
- EFNA3 (ephrin A3)
- ELN (elastin)
- MIMS2 (mitochondrial inner membrane structural 2)
- ZNF699 (zinc finger protein 699)
- PGRMC2 (progesterone receptor membrane component 2)
- C21orf58 (chromosome 21 open reading frame 58)

Gene set: PER2
period circadian clock 2. This gene is a member of the Period family of genes and is expressed in a circadian pattern in the suprachiasmatic nucleus, the primary circadian pacemaker in the mammalian brain. Genes in this family encode components of the circadian rhythms of locomotor activity, metabolism, and behavior. This gene is upregulated by CLOCK/ARNTL heterodimers but then represses this upregulation in a feedback loop using PER/CRY heterodimers to interact with CLOCK/ARNTL. Polymorphisms in this gene may increase the risk of getting certain cancers and have been linked to sleep disorders. [provided by RefSeq, Jan 2014] (NCBI Entrez Gene Database, 8864)
